Response to IFNgamma in RenCa, Interferon gamma 10.0 ng/mL
Mus musculus, BioGRID ORCS

Genes with a positive Z-score confer increased proliferation in response to IFN-gamma upon KO, genes with a negative Z-score confer reduced proliferation in response to IFN-gamma upon KO

Cells: RenCa (Mouse kidney carcinoma cell)
Setup: Cytokine exposure, 24 Days, Interferon gamma 10.0 ng/mL
Phenotype: cell proliferation
Library: mTKO (mouseTKO) (CRISPRn, knockout, Cas9)
Format: Pool, positive and negative selection
Genes scored: 19045
Analysis: DrugZ
Hit criterion: Score.3 (FDR) < 0.05 OR Score.5 (FDR) < 0.05
Study: Lawson KA (2020), PMID 32968282

Hits (236):
Fitm2, Atg7, Atg10, Atg12, Socs1, Atg3, Cflar, Vps13a, Pex1, Atg5, Pmm2, Fadd, Ptpn2, Pdcd6ip, Pex16, Lemd2, Psmb2, Casp8, Atg14, Rbck1, Eif3k, Cep55, Usp9x, Ric1, Pex2,
Pex3, Ei24, Psmb1, Stub1, Rnf31, Vdac2, Ppil2, Rgp1, Pex6, Rb1cc1, Elob, Smg7, Atg101, Irf2, Ube2n, Copg1, Mettl14, Scap, Pex19, Tmem208, Atg9a, Vps4b, Chmp6, Knl1, Ugp2,
Eloc, Stx19, Dhx36, Mtrr, Smarcd1, Alg10, Stoml2, Hemk2, Gclc, Ripk1, Ggps1, Tbrg4, Ptpn1, Tbc1d17, Pou5f1, Naa25, Cd302, Atg13, Rpn2, Bcap31, Comtd1, Lhfpl1, Slc33a1, Gfpt1, Pex10,
Ufsp2, Abcb6, Syne2, Ddb1, Mkrn2, Suco, Rusc1, Ppp1r15b, Vps25, Dpm2, Xbp1, Scyl1, Pex13, Slc2a1, Tax1bp1, Mbtps1, Mylip, Trappc11, Clpb, Exoc3, Cisd1, Pex12, Wtap, Phb2, Psmg2,
Sh2d7, Sharpin, Cdk9, Zfp638, Cog7, Wdr55, Larp4, Map3k7, Stau1, Cpsf3, Wasf2, Vcp, Uba6, Vps13d, Dnajc13, Trib3, Pdzd11, Sec22b, Pik3c3, Ist1, Nrbf2, Bicral, Traf6, Ascc2, Asap3,
Wdr83, Gpi1, Yap1, Fcf1, Fech, Get4, Atf7ip2, Usp18, Srbd1, Mog, Papolg, Atad1, Uimc1, Psma6, Tapbp, Cstf2, Mterf3, Dnajb9, Vps33a, Ctcf, Qrich1, Traf2, Pdcl2, Btbd10, Ikbkg,
Ncapd2, Bag6, Cyfip1, Zfp42, Tyw5, Dcps, Eef1b2, Tmem258, Rwdd2a, Tcof1, Tbxa2r, Prkci, Fbxl5, Vps29, Brd9, Elp4, Chmp4c, Dtl, Cbfb, Ndufs2, Tfap2e, Pitrm1, Ralgapb, Brca1, Itln1,
Wdr73, Cct3, Zfp407, Mrps31, Higd2a, Dmap1, Ncdn, BC016579, Mcat, Actr2, Snapc4, Rpp30, Mettl17, Efr3a, Rpl27a, Tafazzin, Yae1d1, Ptgfrn, Nucleolin, Pabpn1, Pxn, Tubal3, Edem2, Ndufaf5, Ints5,
Ccnc, Psmb6, Ddo, BC005624, Cdin1, Med18, Ran, Pdcd10, Lsm5, Pggt1b, Supt3, Nppa, Ndufaf6, Lage3, Supv3l1, Otud5, Rps2, Ambra1, Skic8, Dap3, Dtymk, Lrrc57, Pdcl3, Txnrd2, Nat10,
Echs1, Nup160, Or5p73, Ap2s1, Ccnf, Noc3l, Jak2, Ifngr1, Ifngr2, Stat1, Jak1
